Organism: Homo sapiens
Source: Enrichr library LINCS L1000 Chem Pert Consensus Sigs
Set type: genes differentially expressed after treatment with a drug or compound
Resource: https://maayanlab.cloud/sigcom-lincs/#/Download

Up-regulated or higher (243):
NRBF2, CTDSPL, GOT1, SLC75A1, POLR2I, PCK2, ZDHHC6, CDC25B, FBXO21, VIPR1, ACTB, SIX2, TTC13, SLC6A14, AKR1C2, ASS1, DNAJC12, PRIM1, FGL1, MSR1, LUM, CXCL12, FKBP11, PAPSS2, RRBP1,
ZNF134, C3, DNAJC15, EFEMP1, OAS3, SLC24A3, PSCA, CDC42, VSIG10, DCP2, OAS1, SORT1, LOX, DPYSL2, TFRC, ADGRG6, MYD88, PDIA3, CYP1B1, ASPN, DKK1, CNIH4, CD302, TESK1, DLD,
PRSS1, SLURP1, DCN, APOH, NDUFS4, ZNF586, TAGLN, NFIB, VPS28, ZDHHC7, FABP5, ANXA10, INHBE, PLK2, PDZD2, HIGD1A, TM4SF1, TIMM9, ASAP3, ANK3, CHAC1, AKR1C1, FGB, UBQLN2, PROS1,
ACSL5, CLEC2B, ASNS, SCNN1B, ITGBL1, MAVS, FZD1, XPNPEP1, PANK2, ADRA2A, ZNF44, SSR4, GHR, TRIAP1, SLPI, CCNF, JTB, PTP4A1, OTULINL, TEAD4, CSNK2B, SLC38A2, MDK, AHR, FGA,
COCH, SLC26A2, IGFBP4, F5, TRIM14, MICAL2, RPA3, PI3, CTNND2, DNAJA3, DSC2, PIGG, NUTF2, TBC1D8, MRTFB, CHGB, HP, ID1, ADH1B, TNNI2, HPGD, HSD17B2, MMD, MTF2, C1R,
CP, POPDC3, CEACAM6, TGM1, IL6ST, LYPD1, SPINK1, WT1, LMNB1, AIMP2, MED13L, BST2, TOMM34, CCNB2, FUT1, NELL2, ACOT9, MALL, VAMP8, NVL, ASAP2, SERPINA3, ADD1, PPP2R5E, AKR1B10,
CFB, CREBBP, SMYD2, C4BPA, DEFB4A, PPBP, TNFRSF21, CRISP3, THBS1, TWIST1, MT1M, SP110, PRR16, RBM34, CLIC3, ASCC3, RPS26, ABCC3, RFTN1, TFAP2C, SFRP4, PLXND1, PEBP1, LAPTM4B, PALMD,
PLXNB2, PLA2G2A, FABP4, MAML1, COQ8A, ARPC3, INSL3, PRKCA, TXNL4A, NPY1R, CRNN, ADIRF, ATIC, VTN, TXNDC9, ELF5, NADK, SPRR3, SERPINA5, CLIC5, MRPS16, S100P, PRSS3, PODXL, GULP1,
MGMT, FGG, AVPI1, IFI44, ERVMER34-1, GNAI1, LY6E, DEFA4, GGCX, CYP1A1, PTX3, NR2F2, WFDC1, DDIT4, NEUROD1, GPATCH8, CRCT1, CHPT1, FBLN1, CTCF, TAX1BP3, FCN3, ZNF211, CARHSP1, UPK1A,
KYNU, NPIPA1, VSIG4, NUAK1, AKR1C3, COL2A1, SERPING1, ZNF419, NUP93, ORMDL2, SCGB1A1, STN1, TSPAN13, IL13RA2, AOPEP, PTK7, RBP4, MCL1

Down-regulated or lower (249):
SLC25A1, YPEL5, VAMP1, SFRP1, GSN, CLCA1, FCGRT, CTSZ, ACOX2, IER3, PLPP3, PFKP, ADAMDEC1, FGL2, DDX3Y, CSGALNACT1, BIK, NDP, PDLIM4, PERP, SLC2A3, ST14, TMEM123, PLXDC1, UCP2,
PAN2, RUVBL1, SELENOP, VWA5A, MUC2, TNFAIP8, TMEM176A, CD99, CLIC2, YME1L1, ANO1, SYNGR3, SLC39A6, MFSD12, ARMCX1, DRC9, FABP7, CSRP2, KRT15, CD74, SINHCAF, MOAP1, CX3CR1, SRPX, LCK,
PELI1, OAT, ARHGAP26, TMEM135, UBA6, EMP1, GPNMB, DACH1, CHN2, HSD11B1, NRIP3, KRT14, STK26, NRCAM, SPINT2, UBAC1, SCGB1D2, EFR3A, GGH, DEFA6, CDH3, CD81, IL32, ZMYM2, CPQ,
SCGB2A2, RASGRP1, LRP4, WLS, LPXN, ENOPH1, SC5D, ITM2A, CANT1, SERPINI1, HMG20B, HSPD1, SPINK4, KDM5D, CAPG, IFT57, LTB, CCR1, TNIP1, UBE2H, PTBP3, TPD52, DHRS2, GTF2A2, FAM13A,
ITGA6, PLD3, JAM3, DSP, MYO6, GSAP, UCHL1, GALNT12, HMGB1, REG1A, BEX1, GSTT1, IFIH1, TPD52L1, SDCBP, CTSS, OLFM4, TBC1D9, LYZ, FBN2, CDH1, ABAT, TFF1, CD8A, ALDH1A1,
CAMK2N1, HOXB2, ACTG2, EREG, APLP2, PVALB, BCHE, L1TD1, TSPAN12, NINJ1, VIM, NEK3, GZMK, LDHB, PCP4, LYN, S100A6, NEFH, HOXB7, CTSO, ATP2A3, EFHD2, FABP6, PSMD3, LIPG,
CXCL11, MPP1, YES1, STC1, SQLE, LGALS1, GSTP1, IFI16, S100A14, RGS16, ERBB4, PLAU, PBXIP1, TFF3, MCF2L, LBH, MLF1, IVNS1ABP, TENM1, RUBCNL, KIT, CXCL10, TMEM176B, DZIP1, FGFR1,
TRPM4, HLA-DQA1, MEOX2, MIPEP, ACLY, WASHC5, CCL2, KCNJ16, COL14A1, DDHD2, ABCA1, CYBA, SELE, VCAM1, DENND4A, NR3C1, CCND2, FZD7, SYBU, MSN, GSDMB, ACSBG1, NDRG1, SORBS2, NID2,
AOC1, CIAO3, DCLK1, LGMN, GALNT6, AUH, CRYL1, EFNB2, INSIG1, CD27, REG3A, RAB27A, SNX10, LGR5, PUF60, ASRGL1, CD9, DEPTOR, ARL4C, TNC, FHL2, RASGRP3, ARMCX2, CXCL9, PRAME,
R3HDM4, EIF1AY, PTPRN2, INA, GALNT7, BHLHE41, SYNGR2, MMP12, FAM117A, LEFTY1, PCCA, RGS13, BEX4, ACKR3, DEFA5, GTPBP8, VSNL1, VAV3, CD40, BSG, CCT8, TP63, ELK3, MFHAS1

Gene list: Oxolamine
